Organism: Mus musculus
Source: Enrichr library Gene Perturbations from GEO
Set type: genes differentially expressed after knockdown, knockout, mutation or overexpression of the named gene
Resource: http://www.ncbi.nlm.nih.gov/geo/

Up-regulated or higher (305):
Borcs6 Xlr4b Scara5 Gm3579 Itpr3 Slc35b3 Fat1 Slc6a8 Zc3h13 Snx17 Tcl1b3 Krt18 Olig1 Prg4 Crybb3 C78516 Mbl2 Fam241a BC024137 Gpr155 Nfkbia Reg3g Ube2s Snx10 Phldb2
Mt2 Ints12 Il1r1 Bco1 Nrp1 Ifrd1 Stk38l Cebpd Slc37a1 Bach2 Hilpda Tmem87b Lpgat1 A2m Fermt2 Cebpb Steap4 Ifit1 Il17ra Pnp Tacc2 Tifa Zbp1 Pld1 Dpy19l1
C430003N24Rik Bcl3 Slc13a5 Serpinb6b Cxcl14 Gm9706 C030046G05 Plscr1 Slc39a14 Gm7334 Sat1 Pik3r1 Gnl2 H3f3b Mctp2 Gbp7 Eppk1 Zswim1 Gbp2 Osmr Isyna1 Slc10a2 Gm14226 Med31 Cd28
Stom Lepr Sds Cyb561 Xdh Matcap2 Rhoc Egr1 Dennd2b Thbd Cldn14 Tcp11l2 Csrnp1 Tgm1 Sybu Alas1 Pdgfc Smad1 Slc51b Nherf1 Kif26b Nrg4 Cxcl2 Akr1b7 Arhgef26
Gtf2ird2 Junb Psat1 Slc41a2 BC021614 Nsrp1 D17H6S56E-5 Reg3b D19Ertd409e Mvp Pkd2 S100a11 Pnp2 Wdr45b Rad17 Plk3 Ddit4 Wfs1 Cldn2 Ggt6 Pdk4 Tstd1 Saa3 Nos1ap Slc39a10
Id3 Slpi 9230104K21Rik Rcan2 Evpl Mfsd2a Gbp10 Camkk2 Serpine2 Efna1 Spp1 Pfkfb3 Il33 Saa4 Cadps2 Upp1 Ralgapa2 Tdg Nampt Sox9 Trim3 C9orf72 Cd24a Creb3l2 9630019E01Rik
Plxnb1 Cers6 Armcx3 Cxcl1 Clp1 Btg2 Bhlhe40 Psmb8 Susd1 Cpne8 Serpina3c Krt8 AW987390 Gadd45g Selenoh Gm7694 Acvr1b Wsb1 Garem1 Tnfaip3 Igfbp1 Cd14 Psmb10 Uck2 Klf10
Ppm1l Sult1e1 Hyal1 Orm2 Zfp746 Cidea Enc1 Aspg Serpina6 Syt12 Tgm2 Ptpn1 Gm4787 Jun Cadm4 G3bp2 Mier3 Parp10 Kcnt2 Lysmd3 Trpt1 Carmil1 Actg1 Sbno2 Xbp1
Myh9 Reg3a Cog3 Atp11a Gbp3 B4galt1 Ube2l6 Adam9 Snhg3 4930480G23Rik Arrdc4 Tiparp Rnpc3 Apex1 Serpine1 Iigp1 Paf1 Ifi202b Tnfrsf23 Cdc42se2 Cish Tubb6 Gas6 Bmper GM3601
Gvin1 Fbxl12 Zfp51 Ccnl1 Parp8 Rgs5 Dnajc12 Susd6 Flot1 Ankrd2 Gtf2a2 St3gal4 Fabp5 4930513N20Rik Cdkn1a Chlsn Icam1 Gadd45a Hif1a Abca1 Paqr3 Chac1 Fndc3b Ackr3 Ier3
Fas Wfdc2 Serpina10 Prpf18 Gdf15 Nfyb Il1rn Ugt2b38 Cxcl9 Hip1r Inmt AI195470 Mt1 Mpeg1 A130012E19Rik Tapbp Ptpn3 Nudt7 Sgms1 Ifit3 Ucp1 Rp9 Slc20a1 Cfd Pim3
Fst Inka1 9630050E16Rik B3galt1 Slc10a6 Tgtp1 Lig4 Isg15 Pprc1 Yars1 Zfp810 Rhob Zfp9 Naf1 Raph1 Ifi47 Coq8b Nop58 Tnfrsf22 Litaf Irf7 D9Ertd306e Lrrc75a Zfp36 Arl2bp
Rpap3 Gar1 Tha1 Timp1 Slc25a51

Down-regulated or lower (295):
Aldh3a2, Ccnd1, Tmem37, Fbxo21, Spns2, Bscl2, Hpgd, G6pc1, Sco2, Sigmar1, Dpys, Cyp26a1, Akr1c14, Gabarapl1, Apoa4, Fahd1, Cyp2f2, Etnk2, Hsd3b5, Pira1, Nr1i3, Tedc2, Mndal, Cyp2d13, Insig2,
Pigp, Cisd3, Gldc, Ppp1r3c, Mtg1, Prodh, Unc119, Ddah1, Gclc, Acsl1, Mpzl2, Slc29a1, Pah, B230114P17Rik, Nrn1, G0s2, Clec4f, Suox, Smpdl3a, 4931408D14Rik, Akr1c19, Bnip3, 2610528J11Rik, AI317395, Atosa,
Dgat2, Ca14, Socs3, Tmem218, Parp16, Hsd17b11, Por, Prxl2b, Acadm, 2210016H18Rik, Ces1f, Rin3, Mettl8, Khdrbs3, Vnn1, Reep6, Slc10a1, Elovl3, Cidec, Pbld1, Cyp17a1, Uqcr10, Nqo2, Slc25a38, Rnd2,
Exph5, Slc2a2, Ttc23, D630039A03Rik, Rarres1, Adss1, Nox4, Isoc2b, Hspb1, Ephx1, Cps1, Aox3, Keg1, 0610005C13Rik, Pctp, Jmjd8, 2610005L07Rik, Dhtkd1, A430102J17Rik, Hsd3b6, Tpra1, Lzts3, Abca8b, Gstt3, Acot1,
Acsm5, Ugt2b35, Pfkfb1, Cebpzos, Npc1, Mtln, Amy1, Tec, Hes6, Cyp8b1, N4bp2l1, Ehhadh, Cd74, Fmo1, Acsm3, Cisd1, Sdr9c7, Sdhaf1, Ugp2, Apol7c, Tjp3, Apol7a, Gsta4, Atp1b1, Cd59a,
Uox, Gpam, AW111846, Pdk2, Gstm4, Timm9, Glrx, D18ERTD232E, 1110018F16Rik, Ephx2, Cd52, Gpld1, 5730414N17Rik, Aox1, Rdh9, 1810019D21Rik, Slc22a23, Cyp3a25, Fabp2, Igfals, Serpind1, Lyz2, Eci1, Mcrip2, Slc37a4,
Acaa1b, Akr1d1, Pygl, Lrp4, Aamdc, Tdrp, Derl3, Lpin2, Dhrs3, Fmo5, Decr2, Plin5, Fabp7, Tsc22d3, Lims2, Tkfc, Dhdh, Arhgef19, Cyp2c38, Ces1g, D030063E12, Mtfp1, Acot3, Moxd1, Rasl11b,
Ypel3, Dio1, Hpd, Mtmr12, Mup10, Abcb11, Bche, Cyp4a14, Cmbl, Serinc2, Pnpla7, Sucnr1, Etnppl, Slc16a7, Hgd, Slco1a4, Gstt2, Angptl8, Pir, Asl, Elovl5, Me1, Grb7, Chac2, Cyp2c68,
Mtnr1a, Abcg5, Slc22a7, Timm8a1, Gm4274, Fcer1g, Blvrb, Rad51b, Cyp39a1, Ethe1, Slc25a13, D630038D15Rik, Galk1, Akr1c6, Irs1, Slc25a22, Tmt1a3, Slc16a12, Amdhd1, Fig4, Cfhr1, Rdh16, Slc40a1, Cdo1, Polr3g,
Igfbp2, Hsd17b10, Lrrc3, Ppp1r3b, Aspdh, Bbox1, Pex11a, Cc2d1a, Klkb1, Hsd17b6, Hsd3b3, Mgll, Bhmt, Sgk2, Def8, Oat, C1qc, Cbr1, Dpt, Abcb4, Faah, Marco, Lhpp, Pyurf, Entpd8,
Eps8l2, AW556556, Srd5a1, Lgals4, Retsat, Pxmp2, Rogdi, Arpp19, Lppos, Dusp6, Pkhd1, Plscr2, Osgin1, Hmgcs2, Slc19a2, Acat1, 9230114K14Rik, Slc47a1, Cyp2d22, Lipa, Slc17a1, L3hypdh, Slc25a10, Tlr12, U2af1l4,
Cyp4a31, Adgre1, Pbld2, Slc18b1, Ocel1, Ehbp1, Prkd3, Nuak2, BC089597, Dnase2b, Fam47e, Hdhd3, Gsta3, Cyp4f15, Vnn3, Ddx51, Abcc3, Acot2, Sfxn2, E030030I06Rik

Set: Socs3 KO mouse GSE9549 sample 32
Study: GSE9549
